Organism: Homo sapiens
Source: Enrichr library LINCS L1000 Chem Pert
Set type: genes differentially expressed after treatment with a drug or compound
Resource: https://clue.io/

Up-regulated or higher (79):
ABCD3 ACOX1 ADCY2 ADH5 ADRA2B ADSL AP2S1 APOE ATP11A ATP1A1 BCR BOP1 BTBD2 C2CD5 C5 CA14 CACNG4 CACNG5 CARMIL1 CCL25 CD33 CD40 CDC27 CDH3 CLDN7
CNOT8 COQ8A CRHR1 CTNND2 CXCL13 DEFB1 DMP1 DNAH9 DR1 DYNC2LI1 ELAVL1 EPOR ERLIN1 EZH1 FAM149B1 FBXL12 FDFT1 FOXRED2 GLP2R GRID2 HNF4G HOMER2 HSD17B11 ITPR1 JUN
KDM4B KIF5C MAIP1 MAOB MFNG MNAT1 NALF1 NOS3 NRP2 OXA1L PYGL RAC2 REX1BD RRP8 SLC27A3 SMC1A SMYD3 SNCA SORBS3 STX1A SYK TRIM13 UBE2C UBQLN2 UTP14A
VWA7 ZNF79 ZNHIT3 ZNHIT6

Down-regulated or lower (23):
ACTL7A, ADAP1, BAG3, BAIAP2L2, BHMT2, CYP1A1, DCAF6, DCAF7, DRD1, DSG2, DTNB, EED, EPOR, FKBP4, GRM1, GZMK, IFT74, ITCH, KERA, NAXD, NRSN2, PLCB3, PLEKHH3

Gene list: CPC015 HT29 6H-selamectin-10.0
